# MTX1

Organism: Homo sapiens
Source: CM4AI KOLF21J CRISPRi Gene Perturbation Atlas, Harmonizome

Up-regulated genes (265):
ATOH7, SLC44A4, OR4M2, SLITRK3, EOMES, CACNA1S, SLC35D3, WDSUB1, ZNF865, TAS1R2, CYP2F1, PCDHGA8, CTF1, TIMM8B, TGFA, DYNAP, JHY, SCD, EGR2, MMP19, CRIP1, OTOG, RASL11A, FNDC10, CEP95,
KCNN4, VSTM2A, TTC16, CNIH3, CPA2, UCP1, RASGRF1, HCRT, SCAMP5, TP53TG5, UPP2, ARSH, MAMSTR, PCDHGA9, LYPD5, TMEM138, ADAM11, KMT2E, ACY3, NAALADL1, SENP5, OLIG1, SHISA5, HMX3, CLBA1,
TOMM20L, H3-4, SPHK1, PCDHGA2, CITED1, ATP2B4, AOC1, LOC112694756, CERKL, CFAP221, SLC17A6, EBLN1, BNC1, XKR3, PALMD, GNG8, TGFB1, UBE2QL1, PANX1, TMEM231, SPINT4, ZBTB46, NPPC, CCNE2, S100A6,
CISH, AMIGO1, ARHGAP15, OR56A4, TEX48, PSD2, SLC30A3, SIGLEC15, ICMT, FANCD2, NR0B1, PCDHAC1, VCX, DSCAM, CD53, TSHZ1, RIPPLY3, OGT, CNRIP1, USH2A, HCFC2, IVNS1ABP, PNMA8B, CCDC83, ACADL,
DPEP2NB, MAGEA4, MS4A4E, GOLGA6L7, FAM13B, SNORC, IRX1, SGK1, SIGLEC10, OLFML3, LRRC26, IL16, SBSPON, NOS2, KCNJ8, CCR3, CMKLR2, CD27, PRG4, GABRR2, SLC6A13, GASK1A, SULT1A2, SH2B2, NTRK2,
ECEL1, TAL2, SLC7A4, PRSS51, RSPH14, PSORS1C1, POU4F1, IL18, KNTC1, TMPRSS12, HSPA12B, SLC26A7, COL6A5, PLCXD3, RNASE6, NIPSNAP3B, CCDC159, SLC22A13, ASB9, KISS1R, CYP46A1, EGF, PF4, NLRP5, LIPJ,
GPR12, ATP6V0D1, NUP43, CCDC63, ADGRG3, KIAA2012, LHX5, TEX19, TAS2R5, ARHGAP36, GRHL3, KCNE5, DUSP15, SVOP, MDM4, TMOD1, DEFB119, TBX15, AGT, SLC46A2, CCDC47, ENHO, SLC29A1, HHEX, ZNF879,
PNMT, ADGRF3, REM1, PEAK3, PTGFRN, NUP37, MYL7, ASB2, GMNC, ACKR1, CXCL1, NWD1, AGAP2, HYAL1, TCAP, CFAP298, WEE2, PLSCR2, HMGCLL1, C5orf46, MGARP, ZCCHC12, PLIN1, C10orf143, SFRP5,
ACSS1, FAM228A, IDH3A, HRH4, FAM161B, FNDC7, FAM229A, OR52E4, NBPF14, NTN5, ARHGAP20, TNFRSF11B, MTMR9, NUDT1, CASP8AP2, SDAD1, ACSL6, CHADL, DNAJC1, GREM1, ASIC4, SFXN3, TBC1D26, NRG2, ERVW-1,
RIPOR3, TCEAL1, MYO1A, HUS1B, NFAT5, C4orf36, LYL1, MAMDC4, ALDOB, FGF7, NDUFAF5, ZNF841, COL8A1, CA7, PTK6, KCNJ4, GSTM2, MYO16, PPFIA3, RHBG, RASA1, RBM44, AXDND1, CHCT1, SPDYE6,
FGF20, SUSD2, SMARCA2, CCDC22, ZIC4, VILL, PDZD7, IRF4, SLC2A2, SPNS2, TRHR, HLA-DPA1, ABCB5, VWA3A, ICE2
